Gene list: miR-30c Liver Overexpression GSE70352
Species: Mus musculus
Database: Enrichr library RNA-Seq Disease Gene and Drug Signatures from GEO
Study: GSE70352
Set type: genes differentially expressed between conditions of a GEO RNA-seq study
Resource: http://www.ncbi.nlm.nih.gov/geo/

Up-regulated or higher (497):
Abcc2, Abcg5, Abcg8, Abhd14b, Abhd2, Acat3, Acly, Acox2, Acp5, Acsm1, Actb, Adh1, Adh5, Adk, Afmid, Agt, Agxt2, Ahcy, Ahsg, Ak3, Akr1a1, Akr1c6, Akr1d1, Alas1, Aldh1b1,
Aldh1l1, Aldh4a1, Aldh8a1, Aldob, Ambp, Amdhd1, Ang, Angptl3, Anxa5, Anxa6, Ap2m1, Apcs, Aplp2, Apoa1, Apoa5, Apoc1, Apoc3, Apoc4, Apoe, Apof, Apoh, Apol7a, Apol9a, Apol9b, Apom,
Apon, Aqp9, Arg1, Arhgdia, Arpc1b, Asgr1, Asl, Ass1, Atp1a1, Atp5f1a, Atp5f1b, Azgp1, B2m, Baat, BC005537, Bgn, Bhmt, Bhmt2, Bmp1, Bsg, Bst2, C130074G19Rik, C1qb, C1ra, C1s1,
C2, C3, C4b, C4bp, C9, Calm2, Cbs, Cd1d1, Cd302, Cdhr5, Cdip1, Cdo1, Cep85, Ces3a, Ces3b, Cfb, Cfh, Cfi, Cfl1, Chd9, Clu, Col18a1, Col1a1, Col1a2, Col3a1,
Col4a1, Cp, Cpb2, Cpn1, Cpn2, Cps1, Cpt1a, Creb3l3, Crp, Csad, Cth, Ctsa, Ctsb, Ctsc, Ctsd, Ctsh, Ctsl, Ctss, Ctsz, Cxcl12, Cyb5a, Cyp27a1, Cyp2a5, Cyp2c50, Cyp2d10,
Cyp2d22, Cyp2d9, Cyp2e1, Cyp3a13, Cyp3a25, Cyp4a32, Cyp4f15, Cyp7a1, Dap, Dcaf11, Dcn, Dcxr, Ddx5, Decr2, Dgat2, Dhcr24, Dpyd, Echs1, Eef1a1, Eef1b2, Eef2, Egfr, Eno1, Epb41, Ephx1,
Errfi1, Etnk2, F10, F12, F2, F5, F7, Fads1, Fads6, Fah, Fbp1, Fetub, Fga, Fgb, Fgg, Fgl1, Fkbp8, Fh1, Fmo5, Fn1, Ftcd, Fth1, Ftl1, Fus, Gabarap,
Gapdh, Gc, Gch1, Gfra1, Gjb1, Gls2, Glud1, Glul, Gm10275, Uba52rt, Gm15500, Gm28438, Gm7336, Gm7536, Gnmt, Gns, Got1, Got2, Gpcpd1, Gpld1, Gpnmb, Gpt, Gpt2, Gpx1, Gpx4,
Grina, Grn, Gsta3, Gstm1, Gstp1, Gstz1, Gulo, H2-D1, H2-K1, H2-Q10, H2-Q4, H2-Q7, H2-T22, H2-T23, H3f3b, Haao, Hacd3, Hal, Hamp, Hbb-bs, Hebp1, Hgd, Hgfac, Hnf4a, Hnrnpa1,
Hnrnpk, Hnrnpu, Hoga1, Hp, Hpd, Hpn, Hpx, Hrg, Hsd3b3, Hspa8, Ifi27, Ifitm2, Ifitm3, Igf1, Igfbp4, Iigp1, Insig1, Irf7, Itih1, Itih2, Itih3, Itih4, Itm2b, Kcnk5, Klf15,
Kmo, Kng1, Kng2, Krt18, Krt8, Kyat1, Lamp1, Lamp2, Lap3, Laptm4a, Laptm5, Lbp, Lcat, Lcn2, Lcp1, Ldlr, Lgals3, Lgals3bp, Lgals9, Lgmn, Lpl, Lrg1, Lrp1, Lsr, Ly6e,
Lyz2, Man2a1, Man2b2, Masp2, Mat1a, Mbl2, Mcl1, Tmt1a, Mgst1, Mknk2, Morf4l1, Moxd1, Mpeg1, Mst1, Mt1, Mt2, Mthfd1, Mug1, Mug2, Mup14, Mup15, Mup16, Mup18, Mup2, Mup20,
Myh9, Myl6, Nat8f2, Ncoa4, Ndrg2, Nherf1, Ninj1, Nnmt, Npc2, Nrn1, Oaf, Oat, Orm1, Orm2, Os9, P4hb, Pah, Papss2, Pbld2, Pck1, Pcx, Pemt, Pfn1, Pgk1, Pglyrp2,
Pgpep1, Pgrmc1, Phyh, Gpi1, Pigr, Pipox, Plg, Plxnb1, Plxnb2, Pnpo, Por, Ppia, Ppib, Prdx1, Prdx5, Proc, Prodh, Pros1, Proz, Psap, Psme1, Ptms, Pttg1ip, Pxmp2, Pygl,
Pzp2, Qprt, Qsox1, Rack1, Rarres2, Rbm3, Rbp4, Rnase4, Rnf213, Rpl10-ps3, Rpl13, Rpl13a, Rpl15, Rpl17, Rpl18a, Rpl19, Rpl21, Rpl23, Rpl23a, Rpl26, Rpl3, Rpl32, Rpl4, Rpl41, Rpl6,
Rpl7, Rpl7a, Rpl8, Rpl9, Rplp0, Rplp1, Rps10, Rps11, Rps14, Rps15, Rps18, Rps19, Rps2, Rps20, Rps24, Rps25, Rps27, Rps27a, Rps29, Rps3, Rps3a1, Rps4x, Rps5, Rps6, Rps8,
Rps9, Rpsa, Rrbp1, Rsrp1, Rxra, Saa1, Saa2, Saa3, Sardh, Sc5d, Scarb1, Sdc1, Sdc2, Sds, Sec14l2, Sec14l4, Selenbp1, Selenop, Sema4g, Sephs2, Serinc3, Serpina10, Serpina1a, Serpina1b, Serpina1d,
Serpina1e, Serpina3m, Serpina3n, Serpina6, Serpinc1, Serpind1, Serpinf1, Serpinf2, Serping1, Shisa5, Shmt1, Shmt2, Sirpa, Slc10a1, Slc16a2, Slc25a10, Slc25a15, Slc25a23, Slc25a39, Slc25a5, Slc27a2, Slc27a5, Slc29a1, Slc2a2, Slc37a4,
Slc38a3, Slc38a4, Slc7a2, Sord, Sparc, Spp1, Sptan1, Sqstm1, Srebf1, Srsf5, St3gal5, Stard10, Stard5, Stra6l, Sult1a1, Sult1d1, Tapbp, Tat, Hc, Tdo2, Tef, Tfr2, Tgfbi, Thrsp, Tmbim6,
Tmem176a, Tmem176b, Tmem205, Tmsb4x, Tmt1b, Tns1, Tpi1, Tpm3, Tpt1, Tpt1-ps3, Trf, Tsku, Ttc36, Ttc38, Ttc39c, Ttpa, Ubc, Upb1, Upp2, Uroc1, Vtn, Wfdc21

Down-regulated or lower (498):
Picalm, Ldha, Elovl6, Dld, Ehhadh, Cyp4f14, Rnf11, Acat1, Slco1a1, Ugt2b38, Psme4, mt-Nd1, Mup12, Cyp2c67, Ca3, Suds3, Serpina1c, Bach1, Gm10053, Ces1c, Uqcrc2, Uggt1, Pik3r1, Abat, Cyp2c70,
Nnt, Ak4, Rab30, Kpna1, Mtrnr2l7, Ttr, Hadha, Cyp7b1, Acaa2, Cmtm6, mt-Co3, Plk3, Ell2, Hsd17b11, Cpeb4, Ldah, Gcnt2, Slc25a30, Hsd3b5, Inhbc, mt-Nd2, mt-Co2, Resf1, Egln3, mt-Atp6,
Nr1i3, Ranbp10, Sdha, Trp53inp1, Abhd6, Pard3, Mup11, Gcdh, Comt, Gck, Slc25a33, Jun, Gclc, Psd3, Igfbp1, Cyp3a11, Onecut2, Hpgd, Sik1, Sh3d19, Edem3, Usp9x, Ghitm, Onecut1, Ces2e,
Ddah1, Hdc, Scd1, Acsm3, Foxq1, G0s2, Selenoi, mt-Nd5, Colec10, Usp24, Frmd4b, Syne2, Mup1, Ncor1, Rdx, Idh3b, Ahctf1, Slc22a1, Pdcd4, Tmed2, Mme, Aox1, Ces2a, Gpd2, Tmed5,
Igfbp2, Elovl5, Fahd1, Eva1a, Grpel2, Tbcel, Acaa1b, G6pc1, Txnip, GM15662, mt-Nd4, Eif4g2, Lpin1, Slc23a2, Tsc22d1, Pitpnm2, Dsc2, Lrp6, Mlxipl, Uso1, Ugt2a3, Ppp1r3g, Kyat3, Arhgef12, Nedd4l,
Nfil3, Cyp2j5, Cyp4v3, Fech, Eprs1, Pcsk6, Col27a1, Atrn, Acot1, Mib1, Acot4, Ipo8, Afm, Arl4a, Cyp2c37, Stbd1, Mup7, Gpc1, Gid4, Vsig4, Nadk2, Sh3bgrl2, Irs2, Nedd4, Mup10,
Alb, Il1rap, Ptprd, Chd3, Dsp, Nrep, Fads2, Nampt, Man1a, Tpm2, Aox3, Aldh3a2, Dbi, Lrrc58, Decr1, Aadat, Slc25a47, Cdc50a, Arl5a, Vmp1, Btbd19, Fam13a, Prkaa2, Vwa8, Thrb,
Abca1, Irf2bp2, Btg2, Cpox, Pim3, Crot, Pla2g6, Slc17a3, Ireb2, Gadd45g, Hyou1, Slco1b2, Wdtc1, Pdia4, Cd36, Mcm10, Aldh1a1, Galm, Lactb2, Ddx3x, Chpt1, Cfd, Trap1, Cyp1a2, Ormdl3,
Hhex, Cebpg, Hsp90b1, Hmgcl, Sec24a, Ccnl1, Adh6-ps1, Tmem106b, Cyp2c23, Ces2c, Cyp2d26, Elovl3, Hsph1, Srd5a1, Slc22a5, Maff, Ulk2, Ech1, Hsd17b12, Herpud1, Clpx, Gm29216, Etfdh, Abcb11, Mlec,
Fabp2, Sec24d, Irs1, Glo1, Cyp4a12b, Hsd17b6, Ap3s1, Slc22a30, Wsb1, Tex2, Hectd2, Zfp36l1, Vnn1, Coq10b, Eci1, A1cf, Rnf125, Cdv3, mt-Nd3, Mup19, Zbtb20, Plin2, mt-Co1, Mup3, Lpin2,
Aff4, Pex11a, Dennd4a, Pcmtd1, Cyp2f2, Fitm2, Pi4k2b, Ssr3, Mia3, Hspb1, Atp13a3, Eci2, Slc25a25, Cyp2c29, Hsp90aa1, Hsd11b1, Acsl1, Mup9, Abcc3, Cyp2c68, Cyp2c40, Crat, Hspa9, Wrnip1, Hsdl2,
Ugt3a2, Gys2, Ero1b, Abca8a, Scp2, Plcxd2, Slc17a2, Trp53inp2, Rhou, Cpeb2, Slc30a10, Lima1, Etnppl, mt-Nd6, Gbe1, Ugt2b1, Gpd1, Prmt2ip, Gdf15, Lpgat1, Ugt2b5, Atf6, Fam107b, Nlrp12, Phlda1,
Cyp2c38, Hmgcs2, Ubr5, Ces1d, Cidec, Als2, Clec4f, Josd1, Rassf3, Serp1, Rora, Glyat, Rcl1, Pdia3, Aadac, Acbd5, mt-Atp8, Fbf1, Hspd1, Nox4, Mob1b, Gabarapl1, Serpina4-ps1, Pgap1, Depp1,
Sun2, Plekha8, Mmadhc, Pdia6, Kif1b, Tm9sf3, Copa, Adtrp, Ugt1a1, Keg1, Mapkapk2, Bkgd, Hykk, Sult2a8, Mrpl38, Slc38a2, Rgs16, Rnf152, Creg1, Dmgdh, Arid5b, Insig2, Cyb5b, Eif3a, Btg1,
Gk, Nadk, Ak2, Vps37a, Clmn, Cmtm4, Id2, Usf3, Cat, Ugp2, Fcna, Hspa5, Cyp4a10, Pccb, Acox1, Lamb3, Abcd3, Arhgap42, Gde1, Dhrs4, Eif5, Ranbp9, Chuk, Serpina3k, Ptp4a1,
Ifrd1, Bdh1, Canx, C6, Gjb2, Arl5b, Abcg2, Epb41l4b, Atf5, Tgoln1, Pdk4, Apob, Dlc1, Acadvl, Ecm1, Hao1, mt-Cytb, Fabp1, Pctp, Mims1, Dnajc3, Cmah, Pank1, Mup17, Pdha1,
Aldh2, Coasy, Nr4a1, H6pd, Lipa, Apoa2, Tymp, Pnpla8, Slc22a28, Usp47, Mgll, C9orf72, Vcp, Efna1, Hectd1, Chdh, Rarres1, Acad11, Ide, Ephx2, Stard4, Krt23, Aldh6a1, Akr1c14, Mat2a,
Arhgap35, Cyp2d40, Dnajb11, Fosl2, Atxn2, Ankrd13c, Zfp36l2, Hadhb, Vegfa, Gbp10, Reep3, Cfhr2, Sgms2, Hsd17b4, Myc, Sco2, Ube2h, Dusp6, Ces1e, Abhd17c, Nudt7, Socs2, Sgk2, Plpp3, Tmem245,
Inmt, Arl1, Fgf1, Opa1, mt-Nd4l, Me1, Acadsb, Cyp4a14, Wbp1l, Ugt3a1, Lars2, P2ry1, Lifr, Ccdc157, Chp1, Arfgef1, Elovl2, C8a, Tlcd4, Atl2, Irf6, Clstn3, Amy1, Idh1, Hibadh,
Carmil1, Cyp4a12a, Abcb4, Etfa, Ces1f, Mmd, Acot3, Gbp11, Adipor2, Gm4952, Mttp, Paqr9, Trib1, Acadm, Retsat, Pon1, Fgd6, Sec23a, Acadl, Rgn, Plin4, Tars1, Sdr9c7
